Organism: Homo sapiens
Source: Harmonizome dataset LINCS L1000 CMAP Signatures of Differentially Expressed Genes for Small Molecules
Set type: small molecule perturbation
Association: gene-small molecule associations by differential expression of gene following small molecule perturbation
Measurement: gene expression by L1000 assay

Increased expression (95):
- 1060P11.3
- ABAT (4-aminobutyrate aminotransferase)
- ACAA1 (acetyl-CoA acyltransferase 1)
- ACSL5 (acyl-CoA synthetase long chain family member 5)
- AGA (aspartylglucosaminidase)
- ALCAM (activated leukocyte cell adhesion molecule)
- ALDH5A1 (aldehyde dehydrogenase 5 family member A1)
- ANXA5 (annexin A5)
- APOLD1 (apolipoprotein L domain containing 1)
- ASPN (asporin)
- BCAT1 (branched chain amino acid transaminase 1)
- CAPN2 (calpain 2)
- CAPN3 (calpain 3)
- CD24 (CD24 molecule)
- CDH1 (cadherin 1)
- CEP15 (centrosomal protein 15)
- CLIC5 (CLIC family member 5)
- COL1A1 (collagen type I alpha 1 chain)
- COL3A1 (collagen type III alpha 1 chain)
- COL5A2 (collagen type V alpha 2 chain)
- CRABP2 (cellular retinoic acid binding protein 2)
- CSRP2 (cysteine and glycine rich protein 2)
- CST3 (cystatin C)
- CXCL14 (C-X-C motif chemokine ligand 14)
- DACH1 (dachshund family transcription factor 1)
- DCN (decorin)
- DNAJC12 (DnaJ heat shock protein family (Hsp40) member C12)
- DPYSL3 (dihydropyrimidinase like 3)
- EFEMP1 (EGF-like fibulin extracellular matrix protein 1)
- EMP3 (epithelial membrane protein 3 (MAM blood group))
- EMX2 (empty spiracles homeobox 2)
- ENPEP (glutamyl aminopeptidase)
- ERLIN2 (ER lipid raft associated 2)
- GAA (alpha glucosidase)
- GDE1 (glycerophosphodiester phosphodiesterase 1)
- GOLM1 (golgi membrane protein 1)
- GPM6A (glycoprotein M6A)
- GRN (granulin precursor)
- GSN (gelsolin)
- HIBCH (3-hydroxyisobutyryl-CoA hydrolase)
- HMGN3 (high mobility group nucleosomal binding domain 3)
- HTATIP2 (HIV-1 Tat interactive protein 2)
- IGFBP4 (insulin like growth factor binding protein 4)
- IGFBP5 (insulin like growth factor binding protein 5)
- INPP1 (inositol polyphosphate-1-phosphatase)
- ISG15 (ISG15 ubiquitin like modifier)
- ISOC1 (isochorismatase domain containing 1)
- LAMP5 (lysosome associated membrane protein 5)
- LEF1 (lymphoid enhancer binding factor 1)
- LRPAP1 (LDL receptor related protein associated protein 1)
- MLF1 (myeloid leukemia factor 1)
- NEBL (nebulette)
- PBLD (phenazine biosynthesis like protein domain containing)
- PBX1 (PBX homeobox 1)
- PDGFRL (platelet derived growth factor receptor like)
- PEA15 (proliferation and apoptosis adaptor protein 15)
- PLAT (plasminogen activator, tissue type)
- PLCB4 (phospholipase C beta 4)
- PLS1 (plastin 1)
- PPIC (peptidylprolyl isomerase C)
- PROS1 (protein S)
- PTN (pleiotrophin)
- RBKS (ribokinase)
- RBP1 (retinol binding protein 1)
- RPA3 (replication protein A3)
- RPL37A (ribosomal protein L37a)
- RPS6KA2 (ribosomal protein S6 kinase A2)
- RUBCNL (rubicon like autophagy enhancer)
- SCNN1A (sodium channel epithelial 1 subunit alpha)
- SCUBE2 (signal peptide, CUB domain and EGF like domain containing 2)
- SERPINI1 (serpin family I member 1)
- SFRP1 (secreted frizzled related protein 1)
- SFRP4 (secreted frizzled related protein 4)
- SH3BGRL (SH3 domain binding glutamate rich protein like)
- SHTN1 (shootin 1)
- SLC35E3 (solute carrier family 35 member E3)
- SLC39A8 (solute carrier family 39 member 8)
- SPARC (secreted protein acidic and cysteine rich)
- SPON1 (spondin 1)
- TFF3 (trefoil factor 3)
- THBS2 (thrombospondin 2)
- THY1 (Thy-1 cell surface antigen)
- TP53I3 (tumor protein p53 inducible protein 3)
- TPBG (trophoblast glycoprotein)
- TSPAN13 (tetraspanin 13)
- TSPAN3 (tetraspanin 3)
- TTC39A (tetratricopeptide repeat domain 39A)
- TUBA1A (tubulin alpha 1a)
- TUBB2B (tubulin beta 2B class IIb)
- UCHL1 (ubiquitin C-terminal hydrolase L1)
- VCAN (versican)
- VIM (vimentin)
- WASF3 (WASP family member 3)
- WLS (Wnt ligand secretion mediator)
- ZMAT3 (zinc finger matrin-type 3)

Decreased expression (72):
ADM, ADNP, AHNAK2, AKR1B10, AKR1C1, AKR1C2, ALDH1A1, AMD1, AZGP1, BTG1, CCNA2, CDCA4, CEBPA, CEMIP, CFLAR, CHERP, CLCA2, CPA3, CXCL8, CYREN, DKK1, DNAJB1, DUSP2, EIF4A1, ELP1,
ERBB3, FHL2, FOSL1, GRWD1, HLA-DRA, HMOX1, HSPA6, HSPA8, HSPH1, ID1, IER3, IGKV1-5, ITGA8, JMJD6, KIF2C, KRT7, LRRC41, LYZ, MAFF, MET, MYC, NACA, NEAT1, NET1, NFIL3,
NRIP1, NUP62, POLE2, RANBP2, RPL10, RPL17, RRP1B, S100P, SEC24B, SERPINB5, SIK1, SLC29A1, SLC6A14, SMAD7, SUV39H1, TARP, TENT4A, TIMM9, TNFSF10, TSKU, WEE1, WNT5A

Gene set: BRD-K92093830_-666_HEPG2_6.0_h_10.0_um
